Organism: Mus musculus
Source: Enrichr library Gene Perturbations from GEO
Set type: genes differentially expressed after knockdown, knockout, mutation or overexpression of the named gene
Resource: http://www.ncbi.nlm.nih.gov/geo/

Up-regulated or higher (367):
Snora2b, Dsg1c, Syna, Lilrb4b, Or10ag58, Svs3a, Adam26a, Or4c115, Or5k17, Mir450b, D8Ertd738e, Pramel27, Cyp3a11, Or5b107, Gtf3c2, Trdn, Mir376b, H2bc9, Or10ag54, Vmn1r4, Or2n1d, Krtap1-5, Crygf, Gm2897, Or2n1b,
Mir384, Gm17449, Rybp, Or5b119, Mir190b, Atp6-ps, A530021J07Rik, Or8g2, Prr30, Or5an1c, Gm9805, Obox7, Gm5797, Zfp626, Gm15455, Gm10845, Or4a79, Gm10048, Mir692-1, Zfp975, Fmr1os, Zfp1000, Or5b113, AY512931, Ivl,
Gm2237, Gm3264, Mir672, Tpbpb, Ppp6c, Rnu5g, Krtap10-10, Or10p1, Snord32a, D830030K20Rik, Defb7, Gm5460, Tcra-V22.1, Or8g53, Mir376a, C87499, Or4c101, AI507597, Or9m1, Mir302c, Or4c52, Gm14819, Snora3, Csnk2a2ip, Or7e176,
Cyp2c39, Mab21l2, Or5t15, Krtap9-20, Vmn2r9, Or5w22, Gm10409, Gm5796, Vmn2r69, PIH1D3, Vmn2r71, Or4a74, LOC102633384, Sparc, Xlr5a, Egfbp2, Or8k27, Vmn1r86, Zscan30, AY036118, Or14j6, Vmn2r113, Mir24-1, Gm14632, Klk1b11,
Pfn2, Hmgb1-rs17, Mir142, Or8g30, Teddm3, Ifna12, Krtap4-2, Ccdc152, Vmn1r197, Or4c124, Serpinb3a, Or2ak4, Snord82, D130046C19Rik, Krtap9-22, Gm3500, Prb1b, Or10al6, Or5k15, Dleu2, Wdr82, Or11g24, Hmgn5, Gm3173, Vmn2r104,
OLFR43, Gm10551, Gm11810, LOC100038422, Cd59a, Gm10406, Krtap1-3, Zfp985, H2-M1, Naaladl2, Or14j3, Mir223, Or5w1, Gm6710, Rdh9, Zfp991, Taar8b, Capstert, Defb44-ps, Csn1s1, Vmn1r81, Vmn2r78, Or8s2, Mir450-1, Cyp2b23,
Skint10, Defb10, Or1af1, Or8k3b, Or5d16, Or4a27, Mir680-2, Defb38, Or7g22, Or5al1, Obox3, Sp100, Or6c219, Gm3002, Vmn1r20, Or5au1, 1700018F24Rik, Or8k37, Vmn2r87, C730037M02Rik, Gm15446, Or56b2j, Defa3, Sod1, Or8k33,
Krtap10-22, Psg23, Mm2pr, Mir687, Krtap4-26, Sult1c1, Kir3dl1, Snord47, Or5d39, Gm5458, Vmn1r27, Or2ag1, 1700091H14Rik, Vmn2r13, Rnase2b, Or6c206, Defb11, Mbd3l1, 4930555G01Rik, LOC100043315, Gm10548, Or8k39, Or8g23, Slamf9, Or5h24-ps1,
Vmn1r2, Or51a25, Gm6133, Or10g6, Potefam3a, Snord3a, Gm4832, Mir470, Btbd35f2, Hamp2, Pramel5, Or51a39, Or8k20, Mir20a, Zfp811, Mir499, Mapre1, Or7g21, Crisp3, Or4a78, LOC102632303, Gm8050, AY358078, Rny3, Mir495,
Mir190a, Bex4, Sprr2i, Or8b3, Rn4.5s, Cst6, Vmn1r22, Eif1ad6, Mir669a-2, 1110059G10Rik, Ccnyl1, Or10a3, Vmn1r5, Vmn2r60, Mir148a, Ifna6, Or4k15, Sp140, Btbd35f12, Rn18s, Chil3, Snora75, BC025446, Defb37, Rn7sk,
Tas2r106, Mir667, Sprr2a2, Or4p21, BC094916, 2900092C05Rik, Or5h25, Dnajc5b, Gm8159, Or10d4b, Tuba1b, Ro60, Kcnj14, Serpinb1a, Or9m1b, Haus2, Or5v1b, Olfr242, Gm3020, mt-Co2, Vmn2r94, Gm20557, Vmn1r58, Sumo1, Or1j19,
Or10d1b, Dmtf1l, Ugt2b5, Or11h7, Or52e19b, Or4p8, Or5t17, Or5p55, Rn28s1, Cdh3, Or12d13, Pafah1b3, Pou2af1, 4930522L14Rik, Zfp821, Or6c66b, Mir122, Gm6020, Or12d12, Mirlet7a-1, Prl2c3, Pgap1, Gm6195, Zfp345, Or5d46,
Acnat1, Tex18, Ifi211, Mir297-1, Retnlb, Ighv1-53, Klk1b9, Or2l13, Or14a260, Or8d2b, Mir144, Prol1, Spin2j, Or5as1, Or12e8, Mir669c, Thap12, Gm4297, Atp6v1d, Mir383, Zfp971, Timcc, Cyp3a57, Or5t18, Gm12888,
Try10, Sprr2a1, Gtpbp1, AB010352, Or6c33, Zfp951, Zfp85, Vmn1r203, Zfp640, Or1j20, Or4c104, Rras2, H2-T23, Serpinb1c, Vmn1r11, Snord116, Psma4, Mir34c, Mir471, Tubb2b, Or8g17, Vmn1r9, BC061237, Or4c35, Or5b12,
Or4n5, Or5k3, Eif1ad15, Vmn1r103, Gm10351, Or5ac21, Vmn1r17, Try5, Gm13043, Zfp385c, Rpl14, Krtap2-20, Mir494, Spmip11, Or6z6, Mucl1, Or10q1

Down-regulated or lower (233):
Bnip1, Hs6st1, Ascl4, Rnd2, Sall2, Spryd3, Aspg, Aldh2, Rhebl1, Rsl1, Tgif1, Tmed4, Zbtb42, Pla2r1, Ct45a, Adgra2, Nwd2os, Mir196a-2, Ccn1, Bpifa3, Lsm10, Sgpp2, Ehd4, Chrdl1, Txnl4b,
Gstm6, Dnajc24, Gm6194, Zfta, Prdm15, Kcnab2, Sde2, Nop16, Mad1l1, Nrde2, Mkrn2, Topors, Klk1b7-ps, Ccdc97, Ctsw, Kctd6, H4c16, Abhd17a, Ostm1, Fam43b, Cul7, Fzd8, Or10al2, Srsf9, Lhpp,
Mcrs1, Cabp4, Pah, Gm5617, 1700018A04Rik, Fam237b, Sike1, Fxyd2, Otx1, Hs3st3b1, Wdr70, Rps19, Etv3, Isg20l2, Rln3, Hpca, Gltpd2, Slc25a26, Timm13, Bdkrb2, Isyna1, Zmynd19, Gm5590, Nrip2, Mir341,
Lrp11, Diras2, Zfp820, Lgals3bp, Or2y12, Semp2l2b, Bhlha9, Marchf3, Zfp24, Chmp2a, Hgd, C030034I22Rik, Rln1, Cib3, Gsc, Xpnpep1, Asic1, Gm10190, Thrap3, Irgq, Psmb5, Dact3, Spata31d1d, Tnfsf14, Sult4a1,
Acot1, H3c15, Snrnp35, Gbgt1, Rbmx, Rhov, Inpp5b, Pole4, Slc17a8, Mir375, Bbln, Cdc6, Myl10, Serpinf1, Col28a1, Nog, Gm9908, Celf3, Aldoart1, Cyp2a22, Lamtor1, Gm11426, Khdc3, Gstm4, Tubb3,
H2az2, Ppfia4, Anapc11, C1ql2, Bloc1s4, 1700008O03Rik, Uqcc6, Crabp2, Usp42, Cbr1, Bola1, Isoc2b, Plch2, Tnnc2, Ano8, Nucleolin, Eif4a3, Rprl1, Ddit4l, S100a4, Tektl1, Cidec, Stx1b, Or2d3, Tradd,
Itga9, Ndufaf1, Dcpp1, E230001N04Rik, Ckb, Uhmk1, Usp12, Mcidas, Zic4, Crcp, Maneal, Atp5mf, 5730408K05Rik, Klhl21, Rex1bd, Prr15, Klhl12, Surf4, Or10a2, 3300002I08Rik, Kcnh4, Cttn, Rnf135, Jakmip3, L2hgdh,
Hnrnpa0, Nthl1, H2-Q8, Clca1, Rnf187, Exosc5, Spcs2, Zfp747l1, 6430706D22Rik, Sfrp5, Or8b46, Zfp280b, Prps1, Arfgap2, Gan, Dnph1, Ube2j2, Mier3, Klf10, Rps9, Gadd45g, Tmem108, Mir409, Or52ab7, Sdhb,
Nicn1, Pard6a, Mir199a-1, Tmem121, Znrd2, Or1j10, Cidea, Derl1, Apom, Prrg2, Tonsl, Mir25, Rcn3, Tex48, Fgf6, Slfn3, Myl6b, Tesc, Selenow, Dusp7, H2bc18, Rasa3, Mgl2, Rps21, Shank2,
Ctrb1, Gpn1, Coq7, Nr2f2, Plcxd2, Vps28, Gipc3, Clec10a

Set: Ddr1 KO mouse GSE35297 sample 1683
Study: GSE35297
